Gene list: Meropenem-1500 mg/kg in CMC-Rat-Spleen-5d
Species: Rattus norvegicus
Database: Enrichr library DrugMatrix
Set type: genes differentially expressed in rat or human cells and tissues after a compound
Resource: https://ntp.niehs.nih.gov/drugmatrix/

Up-regulated or higher (282):
Il16, Araf, Gspt1, Vrk3, Prex1, Nup153, Cnp, Psma1, Eif3a, Irf1, Snx2, Fbxw11, Ybx3, Cul3, Tmed2, Dars1, Cert1, Clec4a3, Hprt1, Srrm2, Pgk1, Mycbp2, Rasa3, Serpinb9, Ets1,
Col4a1, Snn, Tagln2, Rhoa, H2az2, Spop, Rpl23, Rbm39, Ranbp9, Hspa8, Sypl1, Pnrc2, Apoe, Shisa5, Stk10, Trir, Ndufa5, Rps7-ps20, C1qb, Vcam1, Srgn, Top1, Eif5b-ps1, Arhgdib, Cic,
Eef1b2, Cd74, Secisbp2l, Dsp, Ppp1cc, Selenop, Rps5, Ptpn11, Ifngr1, Hmga2, Plac8, Akt1, Zup1, Fcmr, Hipk1, Ctss, Myadm, Tpm4, Srsf11, Rack1, RT1-Da, Clu, Irf2bpl, Dyrk2, Abi3bp,
Cycs, Arl8b, Mau2, Pon2, Zfp36l2, Ddx6, Rnasek, Snrpel1, Rps6, C17h6orf62-ps1, Aldh3a2, Slc40a1, Unc93b1, Rere, Rnaset2, Son, Arpc1b, Mxd4, Ldhal1, Gmfg, Uso1, Coro7, Psmb4, Cd53, Atp5mc1,
Rab29, Ptpn18, Notch2, Pdia3, Cd48, Gpnmb, Calm2, Rpl32, LOC498277, Cp, C1qc, Vdac3, Ybx1, Slc25a36, Srsf5, Mrpl18, Inpp5f, Cxcl12, Ece1, Vmp1, Rnf130, Lyz2, Hspe1, Inpp5b, Pcbp1,
Psma4, Pabir1, Rab6a, Akap17a, Hnrnpk, Nop53, Npm1, Rpl10a, Hrg, Dennd5a, Ptprc, Snrpb, Mrfap1, Tnip1, Lamtor2, Zcchc7, Rpl10, Clta, Rps20, Wbp1l, Rab5if, Uhrf2, Rpl29, Mob1a, Fth1,
Tns1, Ccdc47, Snx5, Ccl5, Hspa5, Marcks, Ptcd3, Nedd4, Hp1bp3, Ccni, Rbm25, Sh3bgrl3, Rybp, Cdh1, Dstn, Mki67, Hnrnpa1, Txn1, LOC641523, Rbm3, Ccnt2, Lck, Tram1, RT1-DMb, Sltm,
Uba2, Ankrd13c, Gdi2, Selenow, Hnrnpm, Rrbp1, Cdc50a, Vegfa, Rab11b, Atp5f1c, Atp5f1d, Rps11, Ccz1, Zc3h15-ps3, Tnrc6a, Hopx, Tsc22d1, Pnp, Anxa1, Csrp1, Trim5, Arf4, Fmnl1, Smap2, Snw1,
Rps19, Tgoln2, Ssr2, Bst1, Plekha1, Hmgn1, Cstb, Tcf7, Cd37, Bcas2, Adgre5, Cblb, Rheb, Psma2, Atp1b3, Nrep, Il2rg, Resf1, Sash3, Pip4k2a, Tbc1d14, Cdv3l1, Rpsa, Chchd3, Ltbp4,
Mpnd, Atp5pb, Prkd3, Lrrfip1, Fbxl5, Ly86, Abcc1, Psme2, Ca2, Dnaja2, Tagln, Nap1l4, Hectd1, Bzw2, LOC685548, Zfp36l1, Irf7, Scp2, Dek, Fnbp4, Spic, LOC100910973, Npy, Rpl39, Tsc22d4,
Cltc, Tfrc, Cd36, Slc25a3, Eef1g, Rpl12, Cxcl10, Sesn1, Mfge8, Jmjd1c, Morc3, Hmox1, Wdr1, Myh9, Txnip, Nek9, Ccl6, Dock8, Degs1, Sec11a, Evi2a, Rad23b, RBMXRT, Mgp, Cept1,
Dnase1l3, Ewsr1, Pecr, Lgals3, Stk38, Acta2, Ninj1

Down-regulated or lower (318):
Abcb6, Actl6a, Acy1, Adam15, Adnp, Adora3, Akr1a1, Alad, Alas2, Anapc15, Anp32e, Ap2m1, Arap1, ARD1, Arf5, Arid2, Arl4a, Arl6ip5, Arrb2, Atg101, Atosb, Atp13a1, Atp6v0b, B3GNT1, Bacc1,
Bach1, Banf1, Bcr, C18h18orf32, Cad, Calm3, Capn15, Carhsp1, Casp2, Cbx5, Cbx6, Cc2d1b, Ccdc22, Ccng1, Cd5, Cdc45, Cdc5l, Cdca8, Cdk1, Cdkn2c, Cela1, Cenpt, Cggbp1, Chd3, Chst10,
Ciapin1, Ckap5, Clk4, Clns1a, Clps, Cnppd1, Cnpy3, Cops4, Cops6, Copz1, Cox14, Cpa1, Cpb1, Csde1, Cuta, Cxxc5, Cyb561a3, Cybc1, Dctpp1, Dennd4b, Dhrs1, Dhrs11, Dis3l, Dnajc15, Dot1l,
Dpp4, Dus1l, Dusp11, Dusp2, Ehd2, Eif2s1, Eif4a1, ELA2, Emc10, Erp29, Fam98a, Fancd2, Fbxo7, Fcf1, Fcgrt, Fcna, Fgf9, Fip1l1, Flna, Fn3k, Furin, Gata1, Gda, Glul, Gp2,
Gpat4, Gpx3, Grk2, Grn, Gstp1, Guk1, Gusb, H1f0, Haus4, Hbs1l, Hdac1, Hk1, Hmgb2, Ibsp, Incenp, Inka1, Ints13, Ip6k1, Isca1, Isyna1, Itpa, Kcnn4, Kel, Khk, Kifc1,
Kmt2b, Kmt5a, Lamp1, Lamtor1, Lamtor4, Lat, Ldha, Lgals3bp, Lig1, Limd2, Lmo4, LOC366772, LOC682217, Lsp1, Lyl1, Lypla2, Lzts2, Macroh2a1, Maf1, Maml3, Map2k5, Mbd3, Mcpt1, Mdc1, Med25,
Minpp1, Mknk1, Mmp14, Mmp2, Mob2, Mogs, Mpp1, Mrpl17, Mrpl28, Mrps24, Mrps33, Mta2, Mvd, Mybl2, Naxe, Ncaph2, Ncln, Ndufaf8, Ndufb11, Ndufb8, Ndufs7, Nedd8, Nlgn2, Nme1, Nme2,
Nptxr, Nsmce1, Nudt16l1, Nup210, Nup93, Oasl, Odc1, Orm1, Pbx3, Pfdn1, Phb2, Phf21a, Pitpnb, Pitpnm1, Pklr, Pla2g1b, Pmvk, Pola2, Polr1h, Polr2c, Polr2i, Pom121, Ppie, Ppp1r18, Prc1,
Prdx2, Prelid1, Prf1, Prg2, Prph, Prps1, Psmb10, Psmb3, Psmb7, Psmc2, Psmc4, Psmd13, Psmd2, Psme1, Ptp4a3, Ptpa, Ptpn6, Ptprj, Pts, Puf60, Pygo2, Rabl6, Racgap1, Rai14, Rarres2,
Rassf5, Rbm17, Rbm8a, Rcn3, Rela, Rexo2, RGD1561181, RGD1563521, RGD1564906, Rhoc, Rhog, Rnf10, Rnf19a, Rnpep, Rnps1, Rpia, Rpl21, Rps10, Rps15, Rps17, Rps3a, S100a4, S100a9, Sae1, Sars1,
Sdcbp, Sdhb, Sert1, Sertad1, Slpi, Smad5, Smox, Sparc, Spc24, Srd5a3, Ssna1, Stmn1, Sub1, Sumo3, Supt16h, Sycn, Tacr1, Tarbp2, Tbce, Tcp1, Tfam, Timm13, Tle5, Tmcc2, Tmem134,
Tmem147, Tmem14c, Tmem176a, Tmem223, Tmem256, Tmem50a, Tnfrsf9, Tnpo3, Tob2, Tor1aip1, Tpt1, Trappc1, Trappc2l, Triobp, Trnt1, Tst, Ttn, Tubb4b, Tubb5, Tyrobp, Ubald1, Ubl4a, Ubqln4, Ucp2, Uqcc2,
Uqcrh, Urod, Usp5, Utp3, Vdac2, Vim, Wdr12, Wdr83os, Wipf1, Wtap, Xpo7, Ypel3, Ypel4, Yrdc, Zc3h10, Zdhhc16, Zfp219, Zmat2
